# CPC001 VCAP 24H-brefeldin a-10.0

Organism: Homo sapiens
Source: Enrichr library LINCS L1000 Chem Pert
Set type: genes differentially expressed after treatment with a drug or compound
Resource: https://clue.io/

Up-regulated or higher (79):
- ACRV1 (acrosomal vesicle protein 1)
- ADH5 (alcohol dehydrogenase 5 (class III), chi polypeptide)
- AKR1C2 (aldo-keto reductase family 1 member C2)
- ANP32A (acidic nuclear phosphoprotein 32 family member A)
- ASPH (aspartate beta-hydroxylase)
- BMP7 (bone morphogenetic protein 7)
- CAP1 (cyclase associated actin cytoskeleton regulatory protein 1)
- CBFA2T3 (CBFA2/RUNX1 partner transcriptional co-repressor 3)
- CCHCR1 (coiled-coil alpha-helical rod protein 1)
- CCNA2 (cyclin A2)
- CDX1 (caudal type homeobox 1)
- CELSR3 (cadherin EGF LAG seven-pass G-type receptor 3)
- CHAT (choline O-acetyltransferase)
- CHEK2 (checkpoint kinase 2)
- CHRM3 (cholinergic receptor muscarinic 3)
- CLEC7A (C-type lectin domain containing 7A)
- CRBN (cereblon)
- CREBL2 (cAMP responsive element binding protein like 2)
- CYLD (CYLD lysine 63 deubiquitinase)
- CYP51A1 (cytochrome P450 family 51 subfamily A member 1)
- DARS1 (aspartyl-tRNA synthetase 1)
- DCAF10 (DDB1 and CUL4 associated factor 10)
- DNMT3L (DNA methyltransferase 3 like)
- DSG1 (desmoglein 1)
- EFNB1 (ephrin B1)
- EGOT (eosinophil granule ontogeny transcript)
- ENTREP3 (endosomal transmembrane epsin interactor 3)
- EPB41L1 (erythrocyte membrane protein band 4.1 like 1)
- ESR1 (estrogen receptor 1)
- EZH1 (enhancer of zeste 1 polycomb repressive complex 2 subunit)
- FAM131B (family with sequence similarity 131 member B)
- FIS1 (fission, mitochondrial 1)
- FNDC3B (fibronectin type III domain containing 3B)
- FOXE1 (forkhead box E1)
- FSCN1 (fascin actin-bundling protein 1)
- GABRB3 (gamma-aminobutyric acid type A receptor subunit beta3)
- GADD45A (growth arrest and DNA damage inducible alpha)
- GDI2 (GDP dissociation inhibitor 2)
- GNAT1 (G protein subunit alpha transducin 1)
- GRID2 (glutamate ionotropic receptor delta type subunit 2)
- GRIK1 (glutamate ionotropic receptor kainate type subunit 1)
- GRTP1 (growth hormone regulated TBC protein 1)
- GSTT1 (glutathione S-transferase theta 1)
- GTSE1 (G2 and S-phase expressed 1)
- GUF1 (GTP binding elongation factor GUF1)
- H2AX (H2A.X variant histone)
- HAX1 (HCLS1 associated protein X-1)
- HBB (hemoglobin subunit beta)
- IL22RA1 (interleukin 22 receptor subunit alpha 1)
- INHBE (inhibin subunit beta E)
- ITGA10 (integrin subunit alpha 10)
- ITSN1 (intersectin 1)
- KLHL21 (kelch like family member 21)
- LOC644450
- LSM14A (LSM14A mRNA processing body assembly factor)
- MPC2 (mitochondrial pyruvate carrier 2)
- MRPL19 (mitochondrial ribosomal protein L19)
- NHLRC2 (NHL repeat containing 2)
- NPM1 (nucleophosmin 1)
- NPR2 (natriuretic peptide receptor 2)
- NR0B1 (nuclear receptor subfamily 0 group B member 1)
- NR0B2 (nuclear receptor subfamily 0 group B member 2)
- PDE4DIP (phosphodiesterase 4D interacting protein)
- PNKP (polynucleotide kinase 3'-phosphatase)
- PPP1CA (protein phosphatase 1 catalytic subunit alpha)
- PPP1R15A (protein phosphatase 1 regulatory subunit 15A)
- PRKAG2 (protein kinase AMP-activated non-catalytic subunit gamma 2)
- QKI (QKI, KH domain containing RNA binding)
- RADX (RPA1 related single stranded DNA binding protein, X-linked)
- RERE (arginine-glutamic acid dipeptide repeats)
- RFX1 (regulatory factor X1)
- RRP8 (ribosomal RNA processing 8)
- SLC14A2 (solute carrier family 14 member 2)
- SLC25A14 (solute carrier family 25 member 14)
- SNHG20 (small nucleolar RNA host gene 20)
- STXBP2 (syntaxin binding protein 2)
- TLR5 (toll like receptor 5)
- YBX1 (Y-box binding protein 1)
- ZDHHC11 (zDHHC palmitoyltransferase 11)

Down-regulated or lower (135):
TRAPPC6A, NUP210, ESRRA, ATP9A, TATDN2, ARFGAP1, CTNND1, C2orf72, COLQ, CRYGB, ALDH4A1, ODR4, SNRPD3, ADAMTS7, ACSBG1, CCL17, CLCN7, P2RY13, EIF2B3, CYP1A1, NOTCH1, MTFR1, CENPC, FERMT2, CBFA2T2,
BCAT1, CYP2A6, ABCB1, ATP2A3, DYNC1LI2, AFF1, ARHGEF12, DAXX, SATB1, GATA3, IQGAP1, TARBP1, ERBB2, GPRASP3, ATP8B4, RECK, DPYS, KCNJ13, CEP68, ANKRD36BP2, DUSP3, ADAR, KCNJ14, SCAND1, CEACAM7,
CDC16, DLK2, ID2, FBXO11, ACTR5, BTN3A1, NGRN, COL11A2, CALU, EML3, MOG, MAPKAPK2, ACOT7, CD84, HMBS, NAXD, CDC25A, ZNHIT6, APAF1, AJAP1, KANSL1L, AURKA, CDKN2D, GPR161, AKT1,
ODAD2, LYRM1, ART3, COIL, DNAJB5, ASMT, PRKACA, YKT6, BMP5, PAFAH1B1, C19orf53, HLA-DMA, PAICS, PLS1, SRC, FLAD1, ENSA, NIBAN1, ACSL5, GGCX, CASKIN2, P4HA2, CR2, CCDC144A, ATP6V0C,
BSPRY, SUGCT, BLCAP, OXCT1, NDUFAF5, KLF3-AS1, PPARD, PROS1, ZNHIT2, ATG12, GYS1, KARS1, ARHGAP35, CTNNA1, CAPRIN1, CLIC4, HFE, DAG1, ME2, ACTB, SPTAN1, CD4, ATP6V0A1, KIFBP, CPNE1,
PIGB, DPYD, ARHGAP11A, LINC01565, CETN3, ATP2C1, ETS2, C2orf68, CAPNS1, ADAM28
